Set: CPC020 MCF7 6H-BRD-K78373679-10.0
Species: Homo sapiens
Database: Enrichr library LINCS L1000 Chem Pert
Set type: genes differentially expressed after treatment with a drug or compound
Resource: https://clue.io/

Up-regulated or higher (46):
RAD50, PLEKHH3, MOCS2, CYP51A1, ZNF586, SLC14A2, TALDO1, ANXA11, EPOR, ARSD, EXT1, IPO7, ELAC2, NR0B2, DMWD, ODR4, NTRK2, DYRK1B, ITGB4, DICER1, TAF1A, TM6SF1, TANC2, PAX8, COMMD8,
CEP76, CTBP2, NPBWR2, DBI, CDC45, GALR2, ACO2, EPS8, PDE4DIP, NHLRC2, PPFIBP2, PRDM2, ADH5, HNRNPA3, CCND2, ABCC5, DLK2, PIGF, ZZEF1, PMP22, PATJ

Down-regulated or lower (30):
GTF2E2, RACK1, HEMK1, VPS28, ATXN1, ARID1A, ARHGDIA, BEND5, RPIA, GGCX, TIAM1, HTR3A, G3BP1, CRHR2, TFDP1, ACSBG1, AGL, NGRN, HOXA10, ERG, ARNT2, HNRNPH2, ARTN, PLSCR1, ADI1,
BCAP29, EGR4, NMT1, CD7, CRHR1
